LJP009 A375 24H-PD-0325901-1.11
Homo sapiens, Enrichr library LINCS L1000 Chem Pert

Set type: genes differentially expressed after treatment with a drug or compound
Resource: https://clue.io/

Up-regulated or higher (121):
ADIRF AHNAK ANXA4 ATF3 ATP1B1 BBLN BEX4 BHLHE41 BST2 BTBD3 C1R C1RL C1S C3 CCNG2 CDKN1B CFB CLCN3 COL14A1 CRISP3 CRYAB CTSA CYBA DDX17 DDX60
DECR1 DUSP1 EFNA1 EML3 ERBB2 ERBB3 FCGBP FGFR3 FLRT2 FOXO4 GABARAP GAS1 GOLGA8B GSTA4 GSTM3 GUSBP3 H1-2 H2AC6 H2BC12 H2BC12L H2BC5 HCFC1R1 IGFBP5 IRF9 ITPRID2
KDM5B KLF4 KRT19 KRT8 KYNU LCN2 LMBRD1 LTBP3 MAF MATN2 MEF2C MEIS1 MINDY1 MS4A4A MTMR11 MVP MXI1 MXRA5 MYLK NEAT1 NFKBIA NIPSNAP1 NUPR1 OLFM4 ORAI3
OSR2 PDCD4 PDLIM4 PDZK1IP1 PEG3 PLAAT4 PLPP1 PLSCR3 PRAF2 PRDX2 PTGS1 PTN RABAC1 RARRES1 RARRES2 RETREG1 RNASE1 S100A4 SCAND1 SELENOP SEMA3B SERPINB6 SERPINB9 SHC1 SHTN1
SLC67A1 SLC6A8 SOX2 SOX4 SSPN SULT1A1 TAX1BP3 TMEM164 TMEM45A TMT1A TPP1 TSPAN3 TST TUBA1A VCL VWA5A WDR45 WDTC1 WNT5A XIST ZCCHC24

Down-regulated or lower (101):
- AREG (amphiregulin)
- BAG3 (BAG cochaperone 3)
- BCAT1 (branched chain amino acid transaminase 1)
- BIRC5 (baculoviral IAP repeat containing 5)
- BZW1 (basic leucine zipper and W2 domains 1)
- CD24 (CD24 molecule)
- CD36 (CD36 molecule (CD36 blood group))
- CDC20 (cell division cycle 20)
- CEMIP (cell migration inducing hyaluronidase 1)
- CHORDC1 (cysteine and histidine rich domain containing 1)
- COL6A1 (collagen type VI alpha 1 chain)
- COTL1 (coactosin like F-actin binding protein 1)
- CST7 (cystatin F)
- CYP1B1 (cytochrome P450 family 1 subfamily B member 1)
- DEK (DEK proto-oncogene)
- DKK1 (dickkopf Wnt signaling pathway inhibitor 1)
- DTL (denticleless E3 ubiquitin protein ligase adapter)
- DUSP4 (dual specificity phosphatase 4)
- DUSP6 (dual specificity phosphatase 6)
- EFHD2 (EF-hand domain family member D2)
- EIF1AX (eukaryotic translation initiation factor 1A X-linked)
- EIF4EBP1 (eukaryotic translation initiation factor 4E binding protein 1)
- ELAVL1 (ELAV like RNA binding protein 1)
- FABP5 (fatty acid binding protein 5)
- FANCI (FA complementation group I)
- FEN1 (flap structure-specific endonuclease 1)
- FGFR1 (fibroblast growth factor receptor 1)
- FKBP11 (FKBP prolyl isomerase 11)
- FOSL1 (FOS like 1, AP-1 transcription factor subunit)
- FZD10 (frizzled class receptor 10)
- GCH1 (GTP cyclohydrolase 1)
- GINS2 (GINS complex subunit 2)
- GRWD1 (glutamate rich WD repeat containing 1)
- GTPBP4 (GTP binding protein 4)
- H2BC8 (H2B clustered histone 8)
- HES1 (hes family bHLH transcription factor 1)
- HMGA2 (high mobility group AT-hook 2)
- HSP90AA1 (heat shock protein 90 alpha family class A member 1)
- HSPA8 (heat shock protein family A (Hsp70) member 8)
- HSPD1 (heat shock protein family D (Hsp60) member 1)
- HSPH1 (heat shock protein family H (Hsp110) member 1)
- IER3 (immediate early response 3)
- IGHM (immunoglobulin heavy constant mu)
- IGL (immunoglobulin lambda locus)
- INHBA (inhibin subunit beta A)
- ITGB5 (integrin subunit beta 5)
- KIT (KIT proto-oncogene, receptor tyrosine kinase)
- KPNA2 (karyopherin subunit alpha 2)
- MCM6 (minichromosome maintenance complex component 6)
- MELK (maternal embryonic leucine zipper kinase)
- MICAL2 (microtubule associated monooxygenase, calponin and LIM domain containing 2)
- MTHFD2 (methylenetetrahydrofolate dehydrogenase (NADP+ dependent) 2, methenyltetrahydrofolate cyclohydrolase)
- MYO1B (myosin IB)
- NOLC1 (nucleolar and coiled-body phosphoprotein 1)
- NOP56 (NOP56 ribonucleoprotein)
- NQO1 (NAD(P)H quinone dehydrogenase 1)
- NT5E (5'-nucleotidase ecto)
- PAICS (phosphoribosylaminoimidazole carboxylase and phosphoribosylaminoimidazolesuccinocarboxamide synthase)
- PAX5 (paired box 5)
- PBK (PDZ binding kinase)
- PCLAF (PCNA clamp associated factor)
- PHLDA1 (pleckstrin homology like domain family A member 1)
- PKN2 (protein kinase N2)
- PLAUR (plasminogen activator, urokinase receptor)
- PLK1 (polo like kinase 1)
- PNP (purine nucleoside phosphorylase)
- POLE2 (DNA polymerase epsilon 2, accessory subunit)
- PRPF4 (pre-mRNA splicing tri-snRNP complex factor PRPF4)
- RAN (RAN, member RAS oncogene family)
- RFC2 (replication factor C subunit 2)
- RRM2 (ribonucleotide reductase regulatory subunit M2)
- S100A9 (S100 calcium binding protein A9)
- SDC1 (syndecan 1)
- SFRP1 (secreted frizzled related protein 1)
- SLC7A5 (solute carrier family 7 member 5)
- SMYD2 (SET and MYND domain containing 2)
- SNRPA1 (small nuclear ribonucleoprotein polypeptide A')
- SNRPB (small nuclear ribonucleoprotein polypeptides B and B1)
- SNX7 (sorting nexin 7)
- SORL1 (sortilin related receptor 1)
- SPRY2 (sprouty RTK signaling antagonist 2)
- SPRY4 (sprouty RTK signaling antagonist 4)
- STK17A (serine/threonine kinase 17a)
- SYNCRIP (synaptotagmin binding cytoplasmic RNA interacting protein)
- TAF1D (TATA-box binding protein associated factor, RNA polymerase I subunit D)
- TCL1A (TCL1 family AKT coactivator A)
- TFF3 (trefoil factor 3)
- TFRC (transferrin receptor)
- TLR4 (toll like receptor 4)
- TM4SF1 (transmembrane 4 L six family member 1)
- TMEM123 (transmembrane protein 123)
- TMEM204 (transmembrane protein 204)
- TMEM97 (transmembrane protein 97)
- TOP2A (DNA topoisomerase II alpha)
- TPX2 (TPX2 microtubule nucleation factor)
- TUBG1 (tubulin gamma 1)
- TXN (thioredoxin)
- TYMS (thymidylate synthetase)
- UBE2C (ubiquitin conjugating enzyme E2 C)
- UPP1 (uridine phosphorylase 1)
- YKT6 (YKT6 vesicular SNARE protein)
